JAZF1
Homo sapiens, CM4AI KOLF21J CRISPRi Gene Perturbation Atlas, Harmonizome

Up-regulated genes (236):
ABCA4, ACE2, ACSM5, ADGRG2, AKT3, AMDHD1, APMAP, APOC4, ARHGEF2, ASPHD2, ATOH1, ATP11C, B3GNT6, BCL2L15, BFSP2, BLNK, BPIFC, C19orf67, C8G, CACNA1I, CACNA1S, CARD18, CARNS1, CASP4, CATSPER3,
CCR4, CD27, CD2BP2, CD36, CD46, CD6, CDH22, CDK20, CDSN, CELA1, CEP76, CHCHD7, CHMP1A, CHRNG, CLDN2, CLEC7A, CLOCK, CLRN2, CNTN2, COL11A2, COPG1, COX7A1, CPLX4, CREB3L3, CSAG1,
CXCR2, CYP1A1, CYP2C8, CYSTM1, DBH, DEPP1, DLEU7, DMP1, DMRTC2, DNAAF1, EBI3, EBLN1, EPHX3, EPO, ERVV-1, FAM237B, FAM3D, FAM90A1, FKBP3, FKTN, FOXA2, G6PC1, GBP2, GCGR, GIPC3,
GJA3, GLYAT, GPR160, GPRC5B, GREM1, GSG1L2, H3Y2, HDAC2, HECTD2, HHIPL2, HIGD2B, HIPK2, HNF1A, HPGDS, HSD3B2, HSPA6, IER5L, IL12B, INSRR, IRX1, IZUMO4, KCNA6, KCNRG, KIF12, KRT15,
LAMC3, LARP1B, LBHD1, LEF1, LRRC69, LRRD1, LRSAM1, LST1, LURAP1L, LYPD5, LYVE1, LYZL6, MAB21L1, MAB21L3, MAGEA6, MAGEC3, MAP3K11, MAP3K7CL, MBOAT4, MBTD1, MCHR2, MINDY4B, MOXD1, MPV17L, MRPL35,
MSANTD1, MSMP, MUS81, MYCT1, MYPOP, MZB1, NELFCD, NR1H4, NR4A2, NR4A3, NT5C1B, NT5DC4, NUPR1, NUTM2A, OCSTAMP, OOSP3, OR1R1, OR2A14, OR2F1, OR2T8, OR5B12, OSTN, P3H1, PABPC1L2A, PAGE4,
PAX2, PAX6, PAX7, PCDHB1, PCDHGA12, PCF11, PDCD1, PDE1B, PER3, PEX11A, PGA3, PIGZ, PKDREJ, PLEKHJ1, PLEKHN1, PLXND1, PNOC, POGK, PP2D1, PPP1R27, PRDM7, PRR14L, PRR30, PWP1, RAB2A,
RAB7B, RBMXL1, RBP4, RELCH, RGS9BP, RHAG, RNASE9, RNF183, RPP21, RUNX2, SAMD5, SCAMP5, SH3BP4, SIX6, SLC1A7, SLC22A13, SLC22A25, SLC30A2, SLC35A3, SLFN12L, SMCO3, SMIM36, SMPDL3B, SNX5, SPACA9,
SPATA9, SPDYE6, SPINK13, SPMAP2L, SRSF6, SULT2A1, SVOP, TAS2R1, TBX1, TBX15, TCAP, TFG, TGM5, TM4SF19, TMEM158, TMEM39A, TMEM52B, TMIE, TMT1A, TOR4A, TP53, TPRN, TRH, TRPM1, TSPAN12,
TSPAN8, TUBA3D, TXNDC8, UNC93A, VCAN, VNN1, VWA7, ZACN, ZC3H11D, ZNF677, ZNF83
